BRD-A76490030_2-[(chloroacetyl)(3,4-dimethylphenyl)amino]-N-cyclohexyl-2-pyridin-3-ylacetamide_MCF7_6.0_h_10.0_um
Homo sapiens, Harmonizome dataset LINCS L1000 CMAP Signatures of Differentially Expressed Genes for Small Molecules

Set type: small molecule perturbation
Association: gene-small molecule associations by differential expression of gene following small molecule perturbation
Measurement: gene expression by L1000 assay

Increased expression (24):
- COL11A1 (collagen type XI alpha 1 chain)
- NPTX2 (neuronal pentraxin 2)
- ATF3 (activating transcription factor 3)
- GAS6 (growth arrest specific 6)
- DDIT4 (DNA damage inducible transcript 4)
- OLFM4 (olfactomedin 4)
- JUN (Jun proto-oncogene, AP-1 transcription factor subunit)
- CEMIP (cell migration inducing hyaluronidase 1)
- HSPA1A (heat shock protein family A (Hsp70) member 1A)
- GPX2 (glutathione peroxidase 2)
- COL6A1 (collagen type VI alpha 1 chain)
- PPP1R15A (protein phosphatase 1 regulatory subunit 15A)
- HMOX1 (heme oxygenase 1)
- ABHD4 (abhydrolase domain containing 4, N-acyl phospholipase B)
- DDIT3 (DNA damage inducible transcript 3)
- DNAJB1 (DnaJ heat shock protein family (Hsp40) member B1)
- DHRS2 (dehydrogenase/reductase 2)
- ADD3 (adducin 3)
- LCN2 (lipocalin 2)
- ACAN (aggrecan)
- FOSL1 (FOS like 1, AP-1 transcription factor subunit)
- HSPA6 (heat shock protein family A (Hsp70) member 6)
- 1060P11.3
- AKR1B10 (aldo-keto reductase family 1 member B10)

Decreased expression (23):
- ACSL1 (acyl-CoA synthetase long chain family member 1)
- AMIGO2 (adhesion molecule with Ig like domain 2)
- ARL6IP5 (ARF like GTPase 6 interacting protein 5)
- BTBD3 (BTB domain containing 3)
- CD36 (CD36 molecule (CD36 blood group))
- CDKN1B (cyclin dependent kinase inhibitor 1B)
- CLIC3 (CLIC family member 3)
- DMXL2 (Dmx like 2)
- GRIA2 (glutamate ionotropic receptor AMPA type subunit 2)
- HES1 (hes family bHLH transcription factor 1)
- IRS2 (insulin receptor substrate 2)
- LTF (lactotransferrin)
- MAGED1 (MAGE family member D1)
- MARCKS (myristoylated alanine rich protein kinase C substrate)
- MLEC (malectin)
- MLPH (melanophilin)
- PRKCD (protein kinase C delta)
- PTGER3 (prostaglandin E receptor 3)
- SCGB2A2 (secretoglobin family 2A member 2)
- SLC39A8 (solute carrier family 39 member 8)
- SOX4 (SRY-box transcription factor 4)
- TGFBR2 (transforming growth factor beta receptor 2)
- TSPAN13 (tetraspanin 13)
